CPC014 PC3 6H-km 00927-10.0
Homo sapiens, Enrichr library LINCS L1000 Chem Pert

Set type: genes differentially expressed after treatment with a drug or compound
Resource: https://clue.io/

Up-regulated or higher (226):
KLHL26, ADRA2A, P4HA2, ESR1, ZNHIT6, CALM3, HFE, EFCAB11, ARHGAP35, CCL8, CCNA1, CCL25, GADD45A, GPR107, MPIG6B, BMP15, HIGD1B, ADH5, PLS1, ALDH7A1, MAP3K4, LAMA3, HSPH1, DR1, CCDC59,
ADCK2, DENND5B, DMTN, CEP85, ETV2, TRIB3, ACSBG1, BHMT2, TRAPPC3, COPZ2, ZNF586, ARSD, ADGRL4, CCDC144A, GRIN2A, DTNA, ABCD3, CRISP1, DYRK2, RAB3GAP2, PLSCR2, GINS3, HAVCR1, GTF2E2, ARID5B,
CREG1, PAGR1, ARF3, PIK3R4, CDKN1C, REG1CP, POLR1C, ARL4D, ACTG1, AP2S1, FUT1, ANKRD36BP2, DCTD, OGFRL1, NPM3, PTK2B, ZNF783, CEP68, EXOG, DCLK1, EHD2, CD2AP, UTP14A, PPCDC, AMDHD2,
GOLGA1, UGCG, ADAMTS7, TAF1A, CENPF, PLCB3, FAM174C, COCH, DLGAP2, SMYD3, DDX42, CA4, GRK6, NRG1, EPB41L2, PTPRF, IL1R1, ATXN2L, KCNK1, DDX52, DNAAF2, ODR4, KCNA2, COPS8, FBXL12,
CLPX, IGHM, GLP2R, GALNS, DSTN, NPHP4, NNT, PHKB, GNAI3, HNF4G, BCL7C, CAPNS1, ARHGAP11A, CYB561, GUF1, GPR22, CHMP4A, KRT10, APBB2, CACNG5, ARHGAP28, COPS7B, NR3C1, CCND2, CDC27,
C11orf71, USP22, TRIM13, RASA1, PSIP1, MTERF3, ZSCAN12, BAP1, SPAG7, CDC40, FBXO24, ABCA5, GSTA3, CA5BP1, FAM131B, DSG2, PRCP, EN1, NPAS2, CA12, DHX38, TCF20, HNRNPD, ABCC6, TMEM97,
GNAQ, AASS, VCAM1, JPT2, EI24, APAF1, CAT, HDAC6, PPP1R14B, NRTN, EDEM3, ISOC1, CBFA2T2, CPNE6, CCR9, DHRS12, PTMA, CDKN2A, CCKBR, LRPAP1, DIP2A, ABR, CD44, APOOL, IPO13,
CAPRIN1, ANKRA2, ANXA11, TAF7L, AQP1, CALD1, EIF1AX, EPAS1, RASL12, UBQLN2, SLC29A1, ECH1, FOXC2, NRSN2, TBC1D13, ANKRD10, EHD4, NPM1, AURKA, ACSM1, DGCR11, ATP6V1D, LAP3, CORO1A, AURKB,
CACNG4, CIAO3, APOE, DDX31, CALU, FZD3, DHRS7, ACKR4, MAP2K5, ZNHIT2, BCL7A, ZRSR2, GOLGA2, ZNHIT3, ATXN10, DRD1, HOMER2, HEMK1, UBE2C, ALG8, ANXA2, EPOR, FSHB, EDA, CASQ1,
NFIB

Down-regulated or lower (123):
- CCHCR1 (coiled-coil alpha-helical rod protein 1)
- DIAPH1 (diaphanous related formin 1)
- DMAC2L (distal membrane arm assembly component 2 like)
- HLF (HLF transcription factor, PAR bZIP family member)
- HMG20B (high mobility group 20B)
- HEPH (hephaestin)
- L1CAM (L1 cell adhesion molecule)
- RRN3 (RNA polymerase I transcription factor RRN3)
- ANKRD12 (ankyrin repeat domain 12)
- DYRK1B (dual specificity tyrosine phosphorylation regulated kinase 1B)
- RUVBL1 (RuvB like AAA ATPase 1)
- ARID4B (AT-rich interaction domain 4B)
- DNASE1L1 (deoxyribonuclease 1 like 1)
- FKBP1A (FKBP prolyl isomerase 1A)
- HLTF (helicase like transcription factor)
- FBXW10B (F-box and WD repeat domain containing 10B)
- ADM (adrenomedullin)
- TCEA2 (transcription elongation factor A2)
- LINC01565 (long independently transcribed non-coding RNA 1565)
- STAT5B (signal transducer and activator of transcription 5B)
- CD55 (CD55 molecule (Cromer blood group))
- APC2 (APC regulator of Wnt signaling pathway 2)
- CREB1 (cAMP responsive element binding protein 1)
- ENTPD1 (ectonucleoside triphosphate diphosphohydrolase 1)
- HNRNPU (heterogeneous nuclear ribonucleoprotein U)
- CACTIN (cactin, spliceosome C complex subunit)
- ASXL2 (ASXL transcriptional regulator 2)
- DLG3 (discs large MAGUK scaffold protein 3)
- TANK (TRAF family member associated NFKB activator)
- GAPDH (glyceraldehyde-3-phosphate dehydrogenase)
- ERLIN1 (ER lipid raft associated 1)
- ADCY9 (adenylate cyclase 9)
- KRT4 (keratin 4)
- DCAF6 (DDB1 and CUL4 associated factor 6)
- TMEM258 (transmembrane protein 258)
- CD86 (CD86 molecule)
- BMP8A (bone morphogenetic protein 8a)
- ESR1 (estrogen receptor 1)
- CTRB2 (chymotrypsinogen B2)
- TBP (TATA-box binding protein)
- PRL (prolactin)
- CADM4 (cell adhesion molecule 4)
- AHNAK (AHNAK nucleoprotein)
- PAPPA2 (pappalysin 2)
- CHP2 (calcineurin like EF-hand protein 2)
- RAB21 (RAB21, member RAS oncogene family)
- DICER1 (dicer 1, ribonuclease III)
- HILPDA (hypoxia inducible lipid droplet associated)
- ASGR1 (asialoglycoprotein receptor 1)
- CSPG5 (chondroitin sulfate proteoglycan 5)
- IL16 (interleukin 16)
- CASK (calcium/calmodulin dependent serine protein kinase)
- GTF2I (general transcription factor IIi)
- B3GALT1 (beta-1,3-galactosyltransferase 1)
- IFNA14 (interferon alpha 14)
- KIF1B (kinesin family member 1B)
- CHD3 (chromodomain helicase DNA binding protein 3)
- AKAP13 (A-kinase anchoring protein 13)
- RFX5 (regulatory factor X5)
- PMM2 (phosphomannomutase 2)
- ESD (esterase D)
- ING1 (inhibitor of growth family member 1)
- GAS2 (growth arrest specific 2)
- CEP135 (centrosomal protein 135)
- CASP3 (caspase 3)
- COBLL1 (cordon-bleu WH2 repeat protein like 1)
- YWHAH-AS1 (YWHAH antisense RNA 1)
- ADRA1A (adrenoceptor alpha 1A)
- DNAJC6 (DnaJ heat shock protein family (Hsp40) member C6)
- NTRK2 (neurotrophic receptor tyrosine kinase 2)
- APOC4 (apolipoprotein C4)
- LMF2 (lipase maturation factor 2)
- COLGALT2 (collagen beta(1-O)galactosyltransferase 2)
- VCAN (versican)
- ERAL1 (Era like 12S mitochondrial rRNA chaperone 1)
- MACF1 (microtubule actin crosslinking factor 1)
- LLPH (LLP homolog, long-term synaptic facilitation factor)
- DNAI2 (dynein axonemal intermediate chain 2)
- C1orf56 (chromosome 1 open reading frame 56)
- CROCC (ciliary rootlet coiled-coil, rootletin)
- GPAA1 (glycosylphosphatidylinositol anchor attachment 1)
- TGM2 (transglutaminase 2)
- ABL2 (ABL proto-oncogene 2, non-receptor tyrosine kinase)
- BAZ2A (bromodomain adjacent to zinc finger domain 2A)
- ELK4 (ETS transcription factor ELK4)
- CEP43 (centrosomal protein 43)
- IL12A (interleukin 12A)
- ACTR2 (actin related protein 2)
- ASB4 (ankyrin repeat and SOCS box containing 4)
- ATP5PO (ATP synthase peripheral stalk subunit OSCP)
- GATA3 (GATA binding protein 3)
- SGF29 (SAGA complex associated factor 29)
- CENPM (centromere protein M)
- PPP1R15A (protein phosphatase 1 regulatory subunit 15A)
- DSP (desmoplakin)
- ATP2A3 (ATPase sarcoplasmic/endoplasmic reticulum Ca2+ transporting 3)
- PGRMC1 (progesterone receptor membrane component 1)
- GDI2 (GDP dissociation inhibitor 2)
- RBM48 (RNA binding motif protein 48)
- GABRR2 (gamma-aminobutyric acid type A receptor subunit rho2)
- CD81 (CD81 molecule)
- HIRIP3 (HIRA interacting protein 3)
- G3BP2 (G3BP stress granule assembly factor 2)
- ARAP2 (ArfGAP with RhoGAP domain, ankyrin repeat and PH domain 2)
- EBAG9 (estrogen receptor binding site associated antigen 9)
- BBS4 (Bardet-Biedl syndrome 4)
- COPB2 (coat protein complex I subunit beta 2)
- CUL9 (cullin 9)
- NUSAP1 (nucleolar and spindle associated protein 1)
- ACVR1 (activin A receptor type 1)
- MAPKAPK2 (MAPK activated protein kinase 2)
- INF2 (inverted formin 2)
- CAPZA2 (capping actin protein of muscle Z-line subunit alpha 2)
- POU3F4 (POU class 3 homeobox 4)
- MYO1F (myosin IF)
- ARHGAP25 (Rho GTPase activating protein 25)
- DCTN3 (dynactin subunit 3)
- IDH2 (isocitrate dehydrogenase (NADP(+)) 2)
- AP1M2 (adaptor related protein complex 1 subunit mu 2)
- CDHR1 (cadherin related family member 1)
- AGER (advanced glycosylation end-product specific receptor)
- AP2S1 (adaptor related protein complex 2 subunit sigma 1)
- EPS8L2 (EPS8 signaling adaptor L2)
